# LAPATINIB

Organism: Homo sapiens
Source: PTMsigDB
Category: sites that change under a drug in P100 assays

Proteins with sites that go up (109):
- CDCA3 (cell division cycle associated 3): S68 up
- RBM26 (RNA binding motif protein 26): S127 up
- EDC4 (enhancer of mRNA decapping 4): S844 up
- ABCC1 (ATP binding cassette subfamily C member 1 (ABCC1 blood group)): S930 up
- TACC2 (transforming acidic coiled-coil containing protein 2): S2226 up
- PAK4 (p21 (RAC1) activated kinase 4): T207 up
- CDYL (chromodomain Y like): S149 up
- HNRNPA2B1 (heterogeneous nuclear ribonucleoprotein A2/B1): S85 up; S225 up
- ESF1 (ESF1 nucleolar pre-rRNA processing protein): S153 up
- SURF6 (surfeit 6): T229 up
- SLC4A1AP (solute carrier family 4 member 1 adaptor protein): S82 up
- DPYSL2 (dihydropyrimidinase like 2): S522 up
- TAB2 (TGF-beta activated kinase 1 (MAP3K7) binding protein 2): S524 up
- TRAFD1 (TRAF-type zinc finger domain containing 1): S327 up
- TACC1 (transforming acidic coiled-coil containing protein 1): S10 up
- CDK17 (cyclin dependent kinase 17): S180 up
- PLEC (plectin): S21 up; S4382 up
- PHACTR2 (phosphatase and actin regulator 2): S560 up
- ZNF24 (zinc finger protein 24): S274 up
- NOC2L (NOC2 like nucleolar associated transcriptional repressor): S56 up; S672 up; S673 up
- RBM20 (RNA binding motif protein 20): S679 up
- CD2AP (CD2 associated protein): S224 up
- UBAP2 (ubiquitin associated protein 2): S473 up
- HNRNPU (heterogeneous nuclear ribonucleoprotein U): S4 up
- MARCKSL1 (MARCKS like 1): S36 up
- CARMIL2 (capping protein regulator and myosin 1 linker 2): S1381 up
- PATJ (PATJ crumbs cell polarity complex component): T335 up
- MAST2 (microtubule associated serine/threonine kinase 2): S1429 up
- RNF20 (ring finger protein 20): S138 up
- KIF1A (kinesin family member 1A): S1370 up
- ZMYND8 (zinc finger MYND-type containing 8): S682 up
- ANAPC1 (anaphase promoting complex subunit 1): S688 up
- AKAP13 (A-kinase anchoring protein 13): S1565 up
- NCAPH (non-SMC condensin I complex subunit H): S81 up
- CEP170B (centrosomal protein 170B): S492 up; S1114 up
- SAFB2 (scaffold attachment factor B2): S444 up
- RPLP0 (ribosomal protein lateral stalk subunit P0): S304 up
- PJA2 (praja ring finger ubiquitin ligase 2): S309 up
- IGF2R (insulin like growth factor 2 receptor): S2409 up
- WAC (WW domain containing adaptor with coiled-coil): S64 up
- PACSIN3 (protein kinase C and casein kinase substrate in neurons 3): S354 up
- GIPC1 (GIPC PDZ domain containing family member 1): S232 up
- HNRNPM (heterogeneous nuclear ribonucleoprotein M): S618 up
- STK10 (serine/threonine kinase 10): T952 up
- INTS10 (integrator complex subunit 10): S231 up
- GON4L (gon-4 like): S1255 up
- ATRX (ATRX chromatin remodeler): S316 up
- ZNF592 (zinc finger protein 592): S1089 up; S322 up
- FXR2 (FMR1 autosomal homolog 2): T411 up
- ZC2HC1A (zinc finger C2HC-type containing 1A): S292 up
- NOL9 (nucleolar protein 9): S487 up
- WRNIP1 (WRN helicase interacting protein 1): S65 up
- LUC7L2 (LUC7 like 2, pre-mRNA splicing factor): S347 up
- DSTN (destrin, actin depolymerizing factor): S3 up
- BAZ1B (bromodomain adjacent to zinc finger domain 1B): S361 up
- RBM15 (RNA binding motif protein 15): S674 up
- DPYSL3 (dihydropyrimidinase like 3): T509 up
- LARP4B (La ribonucleoprotein 4B): S718 up
- SEPTIN9 (septin 9): S85 up
- MAP1S (microtubule associated protein 1S): S657 up
- ANKZF1 (ankyrin repeat and zinc finger peptidyl tRNA hydrolase 1): S533 up
- WASL (WASP like actin nucleation promoting factor): S430 up
- ATG2B (autophagy related 2B): S497 up
- RSL1D1 (ribosomal L1 domain containing 1): S361 up
- DYNC1LI1 (dynein cytoplasmic 1 light intermediate chain 1): S510 up
- CCNL1 (cyclin L1): S374 up
- MATR3 (matrin 3): S598 up
- MAP1B (microtubule associated protein 1B): S1653 up; T1949 up
- BBX (BBX high mobility group box domain containing): S243 up
- MCM7 (minichromosome maintenance complex component 7): S365 up
- RPS8 (ribosomal protein S8): T130 up
- GTF2F1 (general transcription factor IIF subunit 1): T389 up
- CAP1 (cyclase associated actin cytoskeleton regulatory protein 1): S308 up
- NFATC2 (nuclear factor of activated T cells 2): S110 up
- CBX4 (chromobox 4): S291 up
- LMNB1 (lamin B1): S23 up
- NUP214 (nucleoporin 214): S1023 up
- EIF3F (eukaryotic translation initiation factor 3 subunit F): S258 up
- PCYT1B (phosphate cytidylyltransferase 1B, choline): S315 up
- MTA1 (metastasis associated 1): T564 up
- MTFR1L (mitochondrial fission regulator 1 like): S238 up
- SH3GL1 (SH3 domain containing GRB2 like 1, endophilin A2): S288 up
- TP53 (tumor protein p53): S315 up
- MYO18B (myosin XVIIIB): S2495 up
- VASP (vasodilator stimulated phosphoprotein): S239 up
- MAP7D1 (MAP7 domain containing 1): S399 up
- PRP4K (pre-mRNA processing factor kinase PRP4K): S277 up
- ARHGAP39 (Rho GTPase activating protein 39): S286 up
- PPIG (peptidylprolyl isomerase G): S687 up
- NDRG2 (NDRG family member 2): S332 up
- PABIR1 (PP2A Aalpha (PPP2R1A) and B55A (PPP2R2A) interacting phosphatase regulator 1): S143 up
- TSC2 (TSC complex subunit 2): T1393 up
- TBC1D9B (TBC1 domain family member 9B): S463 up
- NAP1L1 (nucleosome assembly protein 1 like 1): S69 up
- NCOR1 (nuclear receptor corepressor 1): S1281 up
- LEMD2 (LEM domain nuclear envelope protein 2): S499 up
- PPFIBP1 (PPFIB scaffold protein 1): S37 up
- SRFBP1 (serum response factor binding protein 1): S203 up
- SREK1 (splicing regulatory glutamic acid and lysine rich protein 1): T363 up
- ULK1 (unc-51 like autophagy activating kinase 1): S556 up
- CLIP1 (CAP-Gly domain containing linker protein 1): S204 up
- MYEF2 (myelin expression factor 2): S17 up
- ACIN1 (apoptotic chromatin condensation inducer 1): S838 up
- GEMIN7 (gem nuclear organelle associated protein 7): T3 up
- BUB1B (BUB1 mitotic checkpoint serine/threonine kinase B): S543 up
- EIF4ENIF1 (eukaryotic translation initiation factor 4E nuclear import factor 1): S587 up
- EBAG9 (estrogen receptor binding site associated antigen 9): S36 up
- SMARCA5 (SNF2 related chromatin remodeling ATPase 5): S116 up
- CKAP4 (cytoskeleton associated protein 4): S17 up

Proteins with sites that go down (68):
- RC3H2 (ring finger and CCCH-type domains 2): S808 down
- PKP3 (plakophilin 3): S314 down
- ABI1 (abl interactor 1): S225 down
- CFL2 (cofilin 2): S3 down
- ERRFI1 (ERBB receptor feedback inhibitor 1): S369 down
- ZBTB7A (zinc finger and BTB domain containing 7A): S526 down
- NCAPH2 (non-SMC condensin II complex subunit H2): S284 down
- PARD3 (par-3 family cell polarity regulator): S174 down
- MSL1 (MSL complex subunit 1): S126 down
- DTL (denticleless E3 ubiquitin protein ligase adapter): T429 down
- C8orf33 (chromosome 8 open reading frame 33): T19 down
- UNG (uracil DNA glycosylase): S14 down
- SRRM2 (serine/arginine repetitive matrix 2): S876 down
- MISP (mitotic spindle positioning): S78 down
- IWS1 (interacts with SUPT6H, CTD assembly factor 1): S720 down
- CIAPIN1 (cytokine induced apoptosis inhibitor 1): S183 down
- NES (nestin): T315 down
- LARP1 (La ribonucleoprotein 1, translational regulator): S1056 down; S521 down
- THRAP3 (thyroid hormone receptor associated protein 3): S408 down
- NUP160 (nucleoporin 160): S1157 down
- PTMA (prothymosin alpha): S2 down
- SRRM1 (serine and arginine repetitive matrix 1): S874 down; S638 down
- USP20 (ubiquitin specific peptidase 20): S413 down
- CNOT12 (CCR4-NOT transcription complex subunit 12): S691 down
- CAAP1 (caspase activity and apoptosis inhibitor 1): S312 down
- PLEKHA2 (pleckstrin homology domain containing A2): S184 down
- REEP4 (receptor accessory protein 4): S152 down
- PARN (poly(A)-specific ribonuclease): S163 down
- DLG5 (discs large MAGUK scaffold protein 5): S264 down
- SH3PXD2B (SH3 and PX domains 2B): S339 down
- CFL1 (cofilin 1): S3 down
- TERF2IP (TERF2 interacting protein): S203 down
- SEPTIN7 (septin 7): T426 down
- GSK3A (glycogen synthase kinase 3 alpha): Y279 down
- TRA2B (transformer 2 beta homolog): T201 down
- MTCL1 (microtubule crosslinking factor 1): S1541 down
- NUMB (NUMB endocytic adaptor protein): S295 down
- PLIN3 (perilipin 3): S241 down
- EPB41L3 (erythrocyte membrane protein band 4.1 like 3): S762 down
- POLA2 (DNA polymerase alpha 2, accessory subunit): T130 down
- TFAP4 (transcription factor AP-4): S124 down
- MICALL1 (MICAL like 1): S471 down
- MVB12A (multivesicular body subunit 12A): S232 down
- DNAJC5 (DnaJ heat shock protein family (Hsp40) member C5): S10 down
- PRKCA (protein kinase C alpha): S226 down
- SPTBN1 (spectrin beta, non-erythrocytic 1): T2187 down
- FOXK1 (forkhead box K1): S101 down
- LMO7 (LIM domain 7): S300 down
- CAP2 (cyclase associated actin cytoskeleton regulatory protein 2): S301 down
- NRDC (nardilysin convertase): S94 down
- BZW1 (basic leucine zipper and W2 domains 1): S411 down; S413 down
- RIF1 (replication timing regulatory factor 1): S2243 down
- UBE4B (ubiquitination factor E4B): S105 down
- HEXIM2 (HEXIM P-TEFb complex subunit 2): S76 down
- GIGYF2 (GRB10 interacting GYF protein 2): S236 down
- TNIP1 (TNFAIP3 interacting protein 1): S442 down
- NUMBL (NUMB like endocytic adaptor protein): S324 down; S224 down
- ILKAP (ILK associated serine/threonine phosphatase): S13 down
- THOC1 (THO complex subunit 1): S2 down
- NEFM (neurofilament medium chain): S615 down
- RBM15B (RNA binding motif protein 15B): S562 down
- TOP2B (DNA topoisomerase II beta): S1550 down
- NPHP4 (nephrocystin 4): S142 down
- PRDX2 (peroxiredoxin 2): S112 down
- MICAL1 (microtubule associated monooxygenase, calponin and LIM domain containing 1): S617 down
- LMNA (lamin A/C): S22 down; S282 down
- CCNT2 (cyclin T2): S480 down
- CHD4 (chromodomain helicase DNA binding protein 4): S1535 down

Proteins with sites that go both ways (9):
- BCLAF1 (BCL2 associated transcription factor 1): S268 up; S648 down; S496 down
- NOLC1 (nucleolar and coiled-body phosphoprotein 1): S623 up; S538 down
- PHLDB1 (pleckstrin homology like domain family B member 1): S419 down; S563 up
- PAK2 (p21 (RAC1) activated kinase 2): S2 up; S141 down
- DNTTIP2 (deoxynucleotidyltransferase terminal interacting protein 2): S381 up; S117 down
- AHNAK (AHNAK nucleoprotein): S559 up; S93 down
- USP24 (ubiquitin specific peptidase 24): S1299 up; S1141 down
- ZC3H13 (zinc finger CCCH-type containing 13): T82 up; S1208 down
- MAP4 (microtubule associated protein 4): T521 down; S825 up
